LY-2584702 (tosylate salt)_NCI-H661
Homo sapiens, Harmonizome dataset Tahoe Therapeutics Tahoe 100M Perturbation Atlas

LY-2584702 (tosylate salt) perturbation in NCI-H661 cell line (Tahoe Therapeutics)

Set type: drug perturbation
Association: gene-drug perturbation associations by differential expression of gene following drug perturbation
Measurement: gene expression by RNA-seq

Increased expression (100):
COL5A2, VIM, HDAC9, CDH6, RPS16, GAPDH, EEF2, RPL37, RPS12, ZNF292, GPC3, IMMP2L, HSPD1, RPL7, ACTG1, CDH10, COL11A1, RPL5, WSB1, PEG10, RPS19, ENAH, COL1A2, ENO1, SRRM2,
ANKRD33B, NEBL, CTNNA2, USP25, UPP1, DOCK5, RPS6, SAMD4A, IGF2BP3, SLIT2, NCAM2, RPL37A, PPP1R12A, APP, TMSB10, SMG1, ITGAV, RPLP2, RPS23, SORBS2, PARD3B, RPS27A, EEF1A1, TPT1, NFAT5,
DSCAM, CABLES1, PCLO, RBMS3, RBM20, MED13L, RPS3, RPL7A, MEF2C, RPS29, RPL23, MYH9, HSP90AA1, RPL26, CALM1, PUM1, RAPGEF2, HCN1, GLS2, PDE4D, SRSF11, PGK1, DDAH1, ID1, CNRIP1,
MDK, SYT1, HSPA9, RPS17, ADGRV1, RPL36A, NACA, EIF1, CDH19, SEMA3C, SQSTM1, CSMD3, VMP1, SIPA1L3, BAZ1A, ZFAND3, ANXA1, CLTC, EPRS1, ANK2, BRD2, RPS27, IRF2BP2, RSRC2, ACTN4

Decreased expression (100):
- TOP2A (DNA topoisomerase II alpha)
- ARL6IP1 (ARL6 interacting reticulophagy regulator 1)
- AHNAK (AHNAK nucleoprotein)
- HSP90AB1 (heat shock protein 90 alpha family class B member 1)
- HMGB1 (high mobility group box 1)
- CAPZA1 (capping actin protein of muscle Z-line subunit alpha 1)
- NAMPT (nicotinamide phosphoribosyltransferase)
- CBX3 (chromobox 3)
- RTN4 (reticulon 4)
- NUCKS1 (nuclear casein kinase and cyclin dependent kinase substrate 1)
- SPAG9 (sperm associated antigen 9)
- CTNNA3 (catenin alpha 3)
- PTMA (prothymosin alpha)
- HSPA5 (heat shock protein family A (Hsp70) member 5)
- SGO2 (shugoshin 2)
- RAD21 (RAD21 cohesin complex component)
- MATR3 (matrin 3)
- PCDH9 (protocadherin 9)
- EMP1 (epithelial membrane protein 1)
- UBR5 (ubiquitin protein ligase E3 component n-recognin 5)
- LCORL (ligand dependent nuclear receptor corepressor like)
- CENPF (centromere protein F)
- ROBO1 (roundabout guidance receptor 1)
- ZMYM2 (zinc finger MYM-type containing 2)
- CKAP5 (cytoskeleton associated protein 5)
- CTNNA1 (catenin alpha 1)
- CENPE (centromere protein E)
- H1-0 (H1.0 linker histone)
- IGF2BP2 (insulin like growth factor 2 mRNA binding protein 2)
- CALM2 (calmodulin 2)
- ADAM9 (ADAM metallopeptidase domain 9)
- KDM3A (lysine demethylase 3A)
- BBX (BBX high mobility group box domain containing)
- TFG (trafficking from ER to golgi regulator)
- ARFGEF2 (ARF guanine nucleotide exchange factor 2)
- BRDT (bromodomain testis associated)
- MKI67 (marker of proliferation Ki-67)
- DPPA4 (developmental pluripotency associated 4)
- RPS6KC1 (ribosomal protein S6 kinase C1)
- GNAS (GNAS complex locus)
- COPA (coat protein complex I subunit alpha)
- TCEA1 (transcription elongation factor A1)
- TUBB (tubulin beta class I)
- ZC3HAV1 (zinc finger CCCH-type containing, antiviral 1)
- MYO9B (myosin IXB)
- PRR16 (proline rich 16)
- MORF4L2 (mortality factor 4 like 2)
- DPYD (dihydropyrimidine dehydrogenase)
- CCT5 (chaperonin containing TCP1 subunit 5)
- SRRM1 (serine and arginine repetitive matrix 1)
- GOLIM4 (golgi integral membrane protein 4)
- RNF145 (ring finger protein 145)
- PFN1 (profilin 1)
- SF3B1 (splicing factor 3b subunit 1)
- SMC4 (structural maintenance of chromosomes 4)
- DEPDC1 (DEP domain containing 1)
- NPEPPS (aminopeptidase puromycin sensitive)
- G2E3 (G2/M-phase specific E3 ubiquitin protein ligase)
- SCLT1 (sodium channel and clathrin linker 1)
- LHFPL6 (LHFPL tetraspan subfamily member 6)
- CKAP2 (cytoskeleton associated protein 2)
- ANKRD17 (ankyrin repeat domain 17)
- CLASP2 (cytoplasmic linker associated protein 2)
- PSMA7 (proteasome 20S subunit alpha 7)
- RYK (receptor like tyrosine kinase)
- HSP90B1 (heat shock protein 90 beta family member 1)
- NDRG1 (N-myc downstream regulated 1)
- THOC2 (THO complex subunit 2)
- FAM13A (family with sequence similarity 13 member A)
- PHF6 (PHD finger protein 6)
- RBM33 (RNA binding motif protein 33)
- KIAA1958 (KIAA1958)
- PGAP1 (post-GPI attachment to proteins inositol deacylase 1)
- ARHGAP15 (Rho GTPase activating protein 15)
- ZBTB35 (zinc finger and BTB domain containing 35)
- PRR11 (proline rich 11)
- SMARCC1 (SWI/SNF related BAF chromatin remodeling complex subunit C1)
- B4GALT5 (beta-1,4-galactosyltransferase 5)
- ZFC3H1 (zinc finger C3H1-type containing)
- NUSAP1 (nucleolar and spindle associated protein 1)
- KMT2A (lysine methyltransferase 2A)
- UBA2 (ubiquitin like modifier activating enzyme 2)
- DCBLD2 (discoidin, CUB and LCCL domain containing 2)
- ACACA (acetyl-CoA carboxylase alpha)
- HELLS (helicase, lymphoid specific)
- NUCB2 (nucleobindin 2)
- ANXA2 (annexin A2)
- ZNF207 (zinc finger protein 207)
- SMCHD1 (structural maintenance of chromosomes flexible hinge domain containing 1)
- COL3A1 (collagen type III alpha 1 chain)
- ANLN (anillin, actin binding protein)
- TNFRSF10B (TNF receptor superfamily member 10b)
- RHOA (ras homolog family member A)
- SOX5 (SRY-box transcription factor 5)
- BRAF (B-Raf proto-oncogene, serine/threonine kinase)
- PTBP3 (polypyrimidine tract binding protein 3)
- KPNB1 (karyopherin subunit beta 1)
- ZNF385D (zinc finger protein 385D)
- ERO1A (endoplasmic reticulum oxidoreductase 1 alpha)
- PSIP1 (PC4 and SRSF1 interacting protein 1)
